Organism: Homo sapiens
Source: Harmonizome dataset CMAP Signatures of Differentially Expressed Genes for Small Molecules
Set type: small molecule perturbation
Association: gene-small molecule associations by differential expression of gene following small molecule perturbation
Measurement: gene expression by microarray

Increased expression (100):
- SLC5A5 (solute carrier family 5 member 5)
- RAB5C (RAB5C, member RAS oncogene family)
- CACNG1 (calcium voltage-gated channel auxiliary subunit gamma 1)
- KDM4B (lysine demethylase 4B)
- CLTA (clathrin light chain A)
- SFTPB (surfactant protein B)
- IGLJ3 (immunoglobulin lambda joining 3)
- RNF19B (ring finger protein 19B)
- ABHD2 (abhydrolase domain containing 2, acylglycerol lipase)
- CORO1B (coronin 1B)
- KHSRP (KH-type splicing regulatory protein)
- AMPD2 (adenosine monophosphate deaminase 2)
- EFNA5 (ephrin A5)
- ADGB (androglobin)
- TRAFD1 (TRAF-type zinc finger domain containing 1)
- ZNF675 (zinc finger protein 675)
- ZBTB40 (zinc finger and BTB domain containing 40)
- CYP2W1 (cytochrome P450 family 2 subfamily W member 1)
- GPR37L1 (G protein-coupled receptor 37 like 1)
- MAP4 (microtubule associated protein 4)
- USP11 (ubiquitin specific peptidase 11)
- IFT27 (intraflagellar transport 27)
- RNASE3 (ribonuclease A family member 3)
- ZC3H7B (zinc finger CCCH-type containing 7B)
- ARHGEF12 (Rho guanine nucleotide exchange factor 12)
- ZBTB38 (zinc finger and BTB domain containing 38)
- TNFSF13 (TNF superfamily member 13)
- NF1 (neurofibromin 1)
- BIN1 (bridging integrator 1)
- PLCG1 (phospholipase C gamma 1)
- DUSP6 (dual specificity phosphatase 6)
- B3GAT3 (beta-1,3-glucuronyltransferase 3)
- RBM19 (RNA binding motif protein 19)
- ZNF639 (zinc finger protein 639)
- PCDH11X (protocadherin 11 X-linked)
- TRIM49 (tripartite motif containing 49)
- SMG7 (SMG7 nonsense mediated mRNA decay factor)
- SEC23IP (SEC23 interacting protein)
- SYTL2 (synaptotagmin like 2)
- SH3BP1 (SH3 domain binding protein 1)
- RBM8A (RNA binding motif protein 8A)
- SYNJ2 (synaptojanin 2)
- TMC5 (transmembrane channel like 5)
- JUP (junction plakoglobin)
- SNAPC1 (small nuclear RNA activating complex polypeptide 1)
- VWA5A (von Willebrand factor A domain containing 5A)
- GABBR2 (gamma-aminobutyric acid type B receptor subunit 2)
- KAT6A (lysine acetyltransferase 6A)
- RGS9 (regulator of G protein signaling 9)
- RAB11B (RAB11B, member RAS oncogene family)
- PLIN2 (perilipin 2)
- CCL18 (C-C motif chemokine ligand 18)
- DENND5B (DENN domain containing 5B)
- INF2 (inverted formin 2)
- SF3A2 (splicing factor 3a subunit 2)
- NF2 (NF2, moesin-ezrin-radixin like (MERLIN) tumor suppressor)
- LOC100287590
- SLC35E2A (solute carrier family 35 member E2A (pseudogene))
- PPP3R1 (protein phosphatase 3 regulatory subunit B, alpha)
- SH3BP2 (SH3 domain binding protein 2)
- REST (RE1 silencing transcription factor)
- CGA (glycoprotein hormones, alpha polypeptide)
- KAT6B (lysine acetyltransferase 6B)
- SMARCC1 (SWI/SNF related BAF chromatin remodeling complex subunit C1)
- MAPK8IP2 (mitogen-activated protein kinase 8 interacting protein 2)
- SRRM2 (serine/arginine repetitive matrix 2)
- ADGRD2 (adhesion G protein-coupled receptor D2)
- UGCG (UDP-glucose ceramide glucosyltransferase)
- EMC1 (ER membrane protein complex subunit 1)
- NPM3 (nucleophosmin/nucleoplasmin 3)
- IQCK (IQ motif containing K)
- TTLL1 (TTL family tubulin polyglutamylase complex subunit L1)
- ALDH3A1 (aldehyde dehydrogenase 3 family member A1)
- TLN2 (talin 2)
- PVT1 (Pvt1 oncogene)
- KCTD13 (potassium channel tetramerization domain containing 13)
- ICOSLG (inducible T cell costimulator ligand)
- APOLD1 (apolipoprotein L domain containing 1)
- OR1D2 (olfactory receptor family 1 subfamily D member 2)
- ZNF783 (zinc finger protein 783)
- SECISBP2L (SECIS binding protein 2 like)
- SIDT2 (SID1 transmembrane family member 2)
- ZNF43 (zinc finger protein 43)
- SLC25A23 (solute carrier family 25 member 23)
- ZNF76 (zinc finger protein 76)
- SLC16A3 (solute carrier family 16 member 3)
- ARHGEF11 (Rho guanine nucleotide exchange factor 11)
- CRABP2 (cellular retinoic acid binding protein 2)
- PBX2 (PBX homeobox 2)
- ZNF124 (zinc finger protein 124)
- G3BP1 (G3BP stress granule assembly factor 1)
- LINC00597 (long independently transcribed non-coding RNA 597)
- SKI (SKI proto-oncogene)
- RIN3 (Ras and Rab interactor 3)
- HOXD13 (homeobox D13)
- SPEN (spen family transcriptional repressor)
- CALM3 (calmodulin 3)
- CEP350 (centrosomal protein 350)
- GLRA1 (glycine receptor alpha 1)
- PBXIP1 (PBX homeobox interacting protein 1)

Decreased expression (97):
SLC17A5, CAPN1, IRAK4, HELLS, IRF1, HNRNPF, POLR2J2, H2BC7, QTRT1, DCTN4, RNF126P1, RNF125, MAVS, ABHD17B, ATP8B1, TBL1XR1, EXOC5, SNIP1, U2AF1, ZNF227, ECHDC1, ST3GAL1, KIF3B, EIF2S3, ZNF91,
DIP2A, GTF2I, CHRNA5, BST2, BAG4, PRRG4, LMAN1, CCZ1B, SLC27A5, ZNF721, GMEB1, PLEKHA2, RNFT1, ZNF611, KCTD15, GTF2IRD1, SPP1, ZNF426, ZNF652, GDE1, HAUS6, UEVLD, TRMT2B, GUSBP3, RNF19A,
DTX4, H1-2, NMD3, ABHD18, SOHLH2, RNF146, SMAD7, CLN6, LRRC37A3, AUH, ZNF33B, PSAT1, NOL12, ZNF273, GNL3LP1, HYAL2, GTF2H3, ZNF264, THOP1, SENP2, ERP29, ALPK1, GNA13, ANP32A-IT1, METTL2B,
ZNF160, MRM1, SPATA7, XRCC2, GINS4, SUZ12P1, GAR1, MTMR11, MBTD1, FBXW12, ZNF654, TIMM50, USP5, PHACTR4, PMVK, SDF2L1, ZFYVE21, PLEKHM2, BTK, STAG3L1, ZNF586, GPR22

Set: metoclopramide-2353
